# CPC013 HEPG2 6H-s1367-10.0

Organism: Homo sapiens
Source: Enrichr library LINCS L1000 Chem Pert
Set type: genes differentially expressed after treatment with a drug or compound
Resource: https://clue.io/

Up-regulated or higher (80):
BCAT1, HESX1, C1orf35, SYK, ATP2B3, CYLD, DAP, CCDC22, SLC14A2, CLDN7, DDIT4, ZXDC, HLTF, EP300, CARMIL1, ANXA11, CYP51A1, CEP83, WDR26, CA4, NTRK2, CIB2, ATIC, GDF10, CASKIN2,
ART1, HEMK1, ELAVL2, CPNE3, STXBP1, DRAM1, ZWILCH, PLCB3, FGFR2, KCNJ12, ACKR4, GREM2, MAPKAPK2, ENC1, NOL3, ATG9A, PLK1, GOLPH3, AP1M2, GNL3L, C6orf62, EDEM2, EDEM3, AZI2, SH3BP5,
ADIPOR2, RMC1, ZXDB, BCLAF1, ARL4A, CDC40, INPP5D, HEG1, CLSPN, LOXL1, CREB3L1, APOE, CLN3, CCDC85B, MAT2A, GOLGA1, GPR22, GAR1, FAM163A, GRWD1, FBXO24, HDAC6, STAT3, AAGAB, ZWINT,
RASGRF1, AKR1B1, CMPK1, DYNLL1, NR1H2

Down-regulated or lower (75):
SERPINB13 ZSCAN12 ITGB1BP1 TMEM230 FKBP4 SSTR3 KLHL26 MYL9 ATF4 RPL18 SOX11 FRAT2 SYT11 APOOL AGPAT1 DSG2 ASPH COPS7B CEP104 CACTIN SLC22A1 RPA1 HLA-DRA TBC1D1 SCYL3
ACHE MARS1 ACSM1 DAXX VEGFA RFX5 PRX OXA1L SLF2 JUN BTN3A1 PLXDC1 CD33 CXCR4 NPEPL1 PPP1R14B RIMS2 GMFB ZNHIT2 CYP1A1 MAP4K5 KRT6A OXCT1 ERC2 SLC3A2
ENPP1 RAB5C RREB1 REEP4 ATP2C1 GALR1 VIPAS39 RFPL2 ALDH18A1 NRIP3 CTTN SIKE1 PLXNA1 FRS3 ZMYM2 ANO10 IFFO1 MAP2K3 INTS9 SRC APMAP KIAA0753 SLC30A10 CDC14B ICAM3
